Organism: Homo sapiens
Source: Enrichr library LINCS L1000 Chem Pert
Set type: genes differentially expressed after treatment with a drug or compound
Resource: https://clue.io/

Up-regulated or higher (94):
- MAP2K2 (mitogen-activated protein kinase kinase 2)
- NRF1 (nuclear respiratory factor 1)
- EI24 (EI24 autophagy associated transmembrane protein)
- ERGIC3 (ERGIC and golgi 3)
- CDH6 (cadherin 6)
- ZRSR2 (zinc finger CCCH-type, RNA binding motif and serine/arginine rich 2)
- CCND2 (cyclin D2)
- PKLR (pyruvate kinase L/R)
- ATP5F1D (ATP synthase F1 subunit delta)
- PMM2 (phosphomannomutase 2)
- ARF6 (ARF GTPase 6)
- DICER1 (dicer 1, ribonuclease III)
- CD81 (CD81 molecule)
- ZSCAN16 (zinc finger and SCAN domain containing 16)
- ITPK1 (inositol-tetrakisphosphate 1-kinase)
- ENDOU (endonuclease, poly(U) specific)
- CLN3 (CLN3 lysosomal/endosomal transmembrane protein, battenin)
- AKR1B1 (aldo-keto reductase family 1 member B)
- MEIS3P1 (Meis homeobox 3 pseudogene 1)
- ZNRF4 (zinc and ring finger 4)
- PTMA (prothymosin alpha)
- HUS1 (HUS1 checkpoint clamp component)
- INVS (inversin)
- IGHM (immunoglobulin heavy constant mu)
- HLF (HLF transcription factor, PAR bZIP family member)
- BNC2 (basonuclin zinc finger protein 2)
- ZYX (zyxin)
- ODR4 (odr-4 GPCR localization factor homolog)
- DYNC1LI1 (dynein cytoplasmic 1 light intermediate chain 1)
- SOX11 (SRY-box transcription factor 11)
- FN1 (fibronectin 1)
- ZNF93 (zinc finger protein 93)
- P4HA2 (prolyl 4-hydroxylase subunit alpha 2)
- ZZEF1 (zinc finger ZZ-type and EF-hand domain containing 1)
- PTK2B (protein tyrosine kinase 2 beta)
- HLTF (helicase like transcription factor)
- BMP3 (bone morphogenetic protein 3)
- CORO1A (coronin 1A)
- OAT (ornithine aminotransferase)
- NPR2 (natriuretic peptide receptor 2)
- ZNHIT1 (zinc finger HIT-type containing 1)
- ZP2 (zona pellucida glycoprotein 2)
- HSPH1 (heat shock protein family H (Hsp110) member 1)
- CD93 (CD93 molecule)
- BAP1 (BRCA1 associated deubiquitinase 1)
- FUBP1 (far upstream element binding protein 1)
- DCAF11 (DDB1 and CUL4 associated factor 11)
- APOE (apolipoprotein E)
- TMEM97 (transmembrane protein 97)
- CLEC16A (C-type lectin domain containing 16A)
- MELK (maternal embryonic leucine zipper kinase)
- CD40 (CD40 molecule)
- ZSCAN12 (zinc finger and SCAN domain containing 12)
- ATP5MJ (ATP synthase membrane subunit j)
- ATG9A (autophagy related 9A)
- POLD4 (DNA polymerase delta 4, accessory subunit)
- NCR3 (natural cytotoxicity triggering receptor 3)
- EP300 (EP300 lysine acetyltransferase)
- AASS (aminoadipate-semialdehyde synthase)
- LSM14A (LSM14A mRNA processing body assembly factor)
- ABCA1 (ATP binding cassette subfamily A member 1)
- TLCD3A (TLC domain containing 3A)
- TAF1A (TATA-box binding protein associated factor, RNA polymerase I subunit A)
- PMEPA1 (prostate transmembrane protein, androgen induced 1)
- LOX (lysyl oxidase)
- POLR1HASP (POLR1H antisense, pseudogene)
- PDLIM4 (PDZ and LIM domain 4)
- NBR1 (NBR1 autophagy cargo receptor)
- KCNJ12 (potassium inwardly rectifying channel subfamily J member 12)
- ITSN1 (intersectin 1)
- PLXNA1 (plexin A1)
- RFPL2 (ret finger protein like 2)
- UBQLN2 (ubiquilin 2)
- IGSF9B (immunoglobulin superfamily member 9B)
- ZNF839 (zinc finger protein 839)
- FOXC2 (forkhead box C2)
- ITGB3BP (integrin subunit beta 3 binding protein)
- RAD50 (RAD50 double strand break repair protein)
- DYNC1LI2 (dynein cytoplasmic 1 light intermediate chain 2)
- L1CAM (L1 cell adhesion molecule)
- GYG2 (glycogenin 2)
- ACAA2 (acetyl-CoA acyltransferase 2)
- CREB3L1 (cAMP responsive element binding protein 3 like 1)
- AP1S1 (adaptor related protein complex 1 subunit sigma 1)
- ZNF148 (zinc finger protein 148)
- HOXA10 (homeobox A10)
- APEH (acylaminoacyl-peptide hydrolase)
- TANC2 (tetratricopeptide repeat, ankyrin repeat and coiled-coil containing 2)
- CAPRIN1 (cell cycle associated protein 1)
- ADH5 (alcohol dehydrogenase 5 (class III), chi polypeptide)
- MTMR7 (myotubularin related protein 7)
- TNK2 (tyrosine kinase non receptor 2)
- KRT19P2 (keratin 19 pseudogene 2)
- RNF34 (ring finger protein 34)

Down-regulated or lower (53):
- ALG12 (ALG12 alpha-1,6-mannosyltransferase)
- ALPG (alkaline phosphatase, germ cell)
- ALPK3 (alpha kinase 3)
- ARMH3 (armadillo like helical domain containing 3)
- ASB1 (ankyrin repeat and SOCS box containing 1)
- ATP5MJ (ATP synthase membrane subunit j)
- ATP6V0A1 (ATPase H+ transporting V0 subunit a1)
- ATP6V0A2 (ATPase H+ transporting V0 subunit a2)
- ATXN7L1 (ataxin 7 like 1)
- C2CD2 (C2 calcium dependent domain containing 2)
- CCNC (cyclin C)
- CDK16 (cyclin dependent kinase 16)
- CHML (CHM like Rab escort protein)
- CNTNAP1 (contactin associated protein 1)
- CPSF7 (cleavage and polyadenylation specific factor 7)
- CPT1A (carnitine palmitoyltransferase 1A)
- CYP2D6 (cytochrome P450 family 2 subfamily D member 6 (gene/pseudogene))
- DEGS1 (delta 4-desaturase, sphingolipid 1)
- DHRS9 (dehydrogenase/reductase 9)
- DNPH1 (2'-deoxynucleoside 5'-phosphate N-hydrolase 1)
- DPY19L2P2 (DPY19L2 pseudogene 2)
- DUSP3 (dual specificity phosphatase 3)
- EGFR (epidermal growth factor receptor)
- ELAVL1 (ELAV like RNA binding protein 1)
- ERBB2 (erb-b2 receptor tyrosine kinase 2)
- GNA11 (G protein subunit alpha 11)
- GRK3 (G protein-coupled receptor kinase 3)
- HNF4A (hepatocyte nuclear factor 4 alpha)
- IGF2R (insulin like growth factor 2 receptor)
- IGFALS (insulin like growth factor binding protein acid labile subunit)
- IKBKB (inhibitor of nuclear factor kappa B kinase subunit beta)
- KIFBP (kinesin family binding protein)
- KYAT3 (kynurenine aminotransferase 3)
- LHCGR (luteinizing hormone/choriogonadotropin receptor)
- LSR (lipolysis stimulated lipoprotein receptor)
- NRG1 (neuregulin 1)
- NT5DC2 (5'-nucleotidase domain containing 2)
- OXCT1 (3-oxoacid CoA-transferase 1)
- PTK2 (protein tyrosine kinase 2)
- RAB27A (RAB27A, member RAS oncogene family)
- RRP12 (ribosomal RNA processing 12 homolog)
- RSU1 (Ras suppressor protein 1)
- SKP1 (S-phase kinase associated protein 1)
- STAT5B (signal transducer and activator of transcription 5B)
- TACC2 (transforming acidic coiled-coil containing protein 2)
- TEDC2 (tubulin epsilon and delta complex 2)
- TIMM17B (translocase of inner mitochondrial membrane 17B)
- TOR1A (torsin family 1 member A)
- TP53BP2 (tumor protein p53 binding protein 2)
- WASF3 (WASP family member 3)
- WDR83OS (WD repeat domain 83 opposite strand)
- ZC2HC1C (zinc finger C2HC-type containing 1C)
- ZNF589 (zinc finger protein 589)

Gene set: CPC012 PC3 24H-ossk 645683-10.0
